Organism: Homo sapiens
Source: Enrichr library LINCS L1000 Chem Pert Consensus Sigs
Set type: genes differentially expressed after treatment with a drug or compound
Resource: https://maayanlab.cloud/sigcom-lincs/#/Download

Up-regulated or higher (241):
ADAMTS1 AHNAK AKAP8L AKR1B10 AKR1C1 AKR1C2 ALDH3B2 ALDH8A1 ANXA1 ANXA2 APOBEC3G APOC1 ARAP2 ARG1 ARID4B ARID5B ASNS ATF3 AZU1 BAD BAG3 BASP1 BCHE BLVRB BMP2
BTG1 BTG3 C1QA C1QB C4BPA CAPN2 CAST CAV1 CD69 CDC20 CDKN1A CDKN1B CEACAM6 CEBPB CFI CHAC1 CHEK1 CHI3L1 CHORDC1 CITED2 CLTB COQ10B CP CRIP1 CRP
CSRP1 CTSG CXCL8 CYP1B1 CYP4B1 DDIT3 DDIT4 DDR2 DDX3Y DEFA4 DEFB1 DFFA DHRS9 DNAJA1 DNAJB1 DNAJB4 DNAJB9 DNAJC2 DNAJC6 DUSP3 DUSP5 EAF2 EGR1 EIF1AY EIF2S2
EIF5 ELANE EREG FADS1 FERMT2 FGF2 FNBP4 FTH1 GAB2 GABPB1 GATM GC GCLM GDF15 GEM GLUL GPRC5A GPX3 GTF2B GULP1 HAUS3 HERPUD1 HIC2 HMOX1 HP
HSP90AA1 HSPA1A HSPA2 HSPA4L HSPA5 HSPA6 HSPA8 HSPB1 HSPB8 HSPD1 HSPH1 HTATIP2 ID1 ID3 IER5 IFI27 IFI44 IFITM2 IFRD1 IGF1R IL18 IL6R INHBE IRAK3 IRS2
ITCH JMJD1C JMJD6 JPT1 KAT2B KDM5D KLF5 KLF6 KLHDC2 KLK10 KRT5 KRT6A LAPTM4B LBP LGALS3 LY6D LYN LYPD1 MAB21L1 MAGEA3 MAP4K4 MBNL2 MDK MED17 MEIS1
MELK MMP9 MS4A3 MT1G MT1H MT1HL1 MT1X MT2A MTHFD2 MVP MXI1 MYC NCK1 NDRG1 NQO1 NUPR1 NXF1 OSER1 P4HA1 PFKP PHF20 PHGDH PLK2 PON2 PPDPF
PPP1R3C PRDX6 PTX3 RAB13 RABGGTB RBM15 RBM34 RBM39 RCN1 RGS20 RHOC RLF RND3 RPS4Y1 RSL1D1 RSRC2 S100A10 S100A6 S100A9 S100P SDF2L1 SEL1L3 SELENBP1 SELENOP SERPINB1
SERPINB2 SERPINB3 SERPINH1 SIK1 SLC3A2 SLC75A1 SLC7A11 SLC7A5 SLPI SMURF2 SOD1 SPAG9 SPATS2L SPINK5 SPP1 SPRY2 SQSTM1 STC2 STIP1 STK38 STX3 TAF1D TAX1BP1 TFPI TPBG
TRIP6 TSC22D3 TSPAN4 TUBA4A TXN TXNRD1 UBR5 UPP1 USP9Y ZBTB10 ZMYM2 ZNF217 ZNF394 ZNF430 ZNF586 ZNHIT6

Down-regulated or lower (247):
SPON1, TLE5, AGTR1, IRS1, TFF3, SYT1, COX7A1, AGL, AP2M1, GOT2, ABAT, TSPAN13, GPC3, AOC3, CKB, PPM1H, TJP3, COL3A1, TXNL4A, TCF4, ITGA6, ACP6, SLC11A2, SCUBE2, SRSF1,
PEG3, ALDH1A2, MYH11, FABP4, COL15A1, EPCAM, CBR4, ACAT2, EGR3, SAMM50, RCAN1, PAX8, PDZRN3, ANKRD46, TESC, LIPG, ACAA2, CHST2, SPINT2, F5, LYZ, LRBA, NID2, SOSTDC1, DUT,
PDGFRL, NUAK1, ST3GAL5, FKBP10, PTBP1, CLDN3, TSPAN1, GRB14, C2CD5, CYFIP2, MYLK, ID4, SLC39A6, NDRG2, HMG20B, ROBO1, ZDHHC11, LPXN, DLK1, TFF1, NQO2, DCN, ESR1, NPTN, NDUFA5,
PTPRD, NAT1, PIP, SERPINI1, AGR2, EPB41L4B, SPOCK2, CCL8, ERMP1, PDE8B, CXCL12, SERPINA1, DSG2, HOOK2, CIRBP, SCD5, SMC1A, RBM3, TGFBR2, THBS1, COL11A1, VCAN, TCIM, PROM1, UBE2N,
PSMD2, ESRP1, ADIPOQ, PEX11B, KIF5C, TEX261, IPCEF1, ACTA2, PERP, CD200, CDS1, SPARC, TLN1, COBL, IL32, RBP1, KCNK3, CD2, CHGB, MAGEF1, SMARCA1, TNFAIP6, SCGB2A2, CD74, IRF6,
DPM3, SOBP, AMPH, SOX9, NTM, TMEM106B, SFRP4, COG2, HEY1, PIP5K1B, BTBD3, FGF13, ERBB4, RDH11, DACH1, TNFSF10, GK, SLC1A1, LGR5, MPPED2, PKIG, PHACTR2, MAP7, COL6A3, SRPX,
ABHD10, SRP9, SNRPG, CACNA1A, CD93, RASGRP1, PITPNC1, BGN, AURKB, RNF144A, CCDC92, ALDH1A1, SCAMP1, AKAP7, CCNB1, MAN1A1, THBS2, KPNB1, NR2F1, ATP6AP2, IGF1, CDH18, PCNA, NRN1, KIT,
PODXL, NPY1R, TNC, VSNL1, PTCH1, ASPN, GTF2H5, CILP, MAF, LEF1, WDR7, TOX3, RARRES2, CEMIP, CADM1, UBE2E1, ATP2A3, MFGE8, HSPG2, CORO1A, SFRP1, GNAS, SUV39H1, FUCA1, CD36,
OSBPL8, RAB25, RASA4, MEOX2, ARHGEF3, CCL2, MARCKSL1, PCP4, POLR2E, FARP1, ITM2A, LAMP3, PRDX2, KCNS3, TNS1, ACSL1, PLAAT1, PCSK1, LMCD1, LARGE1, OLFM4, DCPH1, VDAC3, PSD3, ASCL1,
ADO, LUM, ADGRF5, SORBS2, AKT3, LXN, DNAJC12, APOLD1, SCG5, WFDC1, APOD, RAMP3, QPCT, UBA1, DKK3, OPHN1, TRIB2, MYH10, ENPP1, PCYOX1L, SLC44A4, ADCY1

Gene set: Oxyphenbutazone
